# IRF4 KO MOUSE GSE40726 CREEDSID GENE 1527

Organism: Mus musculus
Source: Enrichr library TF Perturbations Followed by Expression
Set type: genes differentially expressed after knockdown, knockout, mutation or overexpression of the named gene
Resource: http://www.ncbi.nlm.nih.gov/geo/

Up-regulated or higher (266):
Adamts4, Adamts6, Afp, Ak1, Akr1b10, Alcam, Aldh1a3, Aldob, Ammecr1, Amotl1, Angptl4, Ank1, Ano1, Antxr2, Apobec2, Areg, Arhgef3, Asb4, Asic3, Atp1a2, Bbc3, Bcl2, Bdh2, Bmp7, Bst1,
Btg3, Cables1, Cadps2, Calhm6, Cask, Cbfa2t3, Ccdc38, Ccl1, Ccl3, Ccn2, Cd109, Cd160, Cd200r1, Cd27, Cdh1, Cdkn2b, Chl1, Chst11, Clec10a, Clec1b, Clrn3, Cnksr3, Col4a5, Col5a2, Crtam,
Csf1, Cst7, Cxcr3, Cxcr6, Cyp1a1, Dapk2, Depdc7, Dgkg, Dhh, Dhx58, Drc1, Dtx4, Dusp14, Dusp6, Egfr, Egr4, Enpp1, Eomes, Epcam, Drc3, Epsti1, Evi2a, Evpl, Exoc2, F13a1,
F8, Fabp1, Fam110c, Fam163a, Fam20a, Fam3c, Fam47e, Fap, Fgd4, Fgf20, Fign, Fmnl2, Foxb1, Fst, Gap43, Garin3, Gata3, Gbp3, Gbp7, Gdpd5, Gimap4, Gimap5, Gja1, Glipr1, Gpm6b,
Gpr34, Grid1, Grifin, Grtp1, Gstt4, GVINP1, Hbegf, Hic1, Hnf1b, Hp, Hsd11b1, Hsh2d, Ifi209, Ifi211, Ifit1, Igf2r, Igsf6, Il13ra1, Il1a, Il1r1, Il3, Il4, Il5, Inpp4b, Ipcef1,
Irag2, Isg20, Jaml, Kcnj8, Kctd12, Lad1, Lag3, Ldaf1, LILRB1, Lpar1, Lpar2, Lrp11, Lrrn1, Magea3, Mageb4, Map2, Mcoln2, Megf10, Mmp13, Mst1r, Myo1e, Myo3b, Nalf1, Nat8l, Nckap5,
Ncmap, Ngf, Nkg7, Nod1, Nostrin, Nppc, Nqo2, Nr1i3, Nr4a2, Nrp1, Nt5e, Nts, Nupr1, Ociad2, Olfm1, Olr1, P2ry6, Padi4, Papss2, Parl, Parp12, Pcp4, Pdcd1lg2, Pdgfc, Pdk4,
Peli1, Penk, Pgpep1l, Pla1a, Plet1, Plscr2, Pltp, Poglut3, Rbp4, Popdc1, Ppic, Ppp3ca, Prdm8, Prf1, Prok1, Pros1, Prss2, Prss56, Pten, Ptpre, Pxdc1, Rab19, Rai14, Rasgef1a, Rasgrp3,
Rassf8, Rbm18, Rgs10, Rgs8, Rhoj, Rnft1, Rnft2, Rspo1, Rtp4, Samd9l, Cd36, Scin, Scml4, Sdc1, Serpinb9, Serpind1, Serpine2, Sesn1, Spp1, Sh3bgrl2, Sidt1, Six1, Slc25a37, Slc9a2, Slc9b2,
Spin4, Spry1, Spry2, Srgap1, St3gal6, Stxbp6, Sytl2, Tbc1d30, Tfr2, Tlr6, Tm6sf1, Tmem125, Tmem158, Tmem229b, Tnfrsf13c, Tnfrsf9, Tnfsf10, Tnfsf11, Tnfsf4, Tnfsf8, Tnmd, Tox, Trib2, Trim16, Trim5,
Trim66, Tspan9, Tubb6, Twist1, Txk, Ulbp1, Vasn, Vpreb1a, Vwce, Wls, Wnt10b, Wnt3, Wnt8a, Xaf1, Xcl1, Zfp36l1

Down-regulated or lower (223):
Il1rn, Cyp11a1, Tnfrsf13b, Stra8, Atrnl1, Trpc3, Runx3, Mboat2, Tnfaip3, Hivep1, Wdfy4, Slc15a3, Id1, Ildr1, B3gnt8, Acvrl1, Rimkla, Abat, Stk32c, Il22, Dusp3, Ltb4r1, Lrrc4, Vsx2, Slc16a7,
Art4, Cd86, Il23r, Epg5, Mapkapk2, Prr5l, Lrrc75b, Erfe, Il24, Klf8, Asic1, Fam217b, Ebi3, Serpinc1, Gja3, Lum, Cd200, Usp8, Ttbk1, Aoc1, Basp1, Paqr8, Mical3, Asb16, Usp49,
Dyrk4, Krt33a, Cela1, Tnfrsf8, Slc41a2, Nherf4, Bpifc, Stx11, Gja5, Cpm, Fcmr, Lefty1, Il21, Cysltr1, Coa7, Ppp1r3b, Acot12, Ldhd, Tnf, Plk5, Slc34a3, Prph, Pdpn, Il1r2, Havcr1,
Zdhhc18, Il2, Ctla4, Hey1, Tm4sf5, Niban2, Peli2, Scn7a, Cox7a1, Lgr4, Cttnbp2nl, Ak7, Themis, Anxa2, Fcrl1, Nkapl, Mgarp, Stard8, Anxa3, Jag2, Mex3a, Bnip3, Susd3, Cys1, Klrc2,
Ophn1, Lsp1, Clec2d, Mtmr7, Impg2, Frmd4b, Tmem176a, Kynu, Fbxo15, Map3k20, Klrc3, Erc1, Rgcc, Smim3, Klrd1, Cd24a, Smad3, Maml2, Sim2, Tesc, Pnck, Myo1f, Gcnt2, Aqp7, Il12rb1,
Capn2, Ypel2, Rfpl4, Rims3, Lmna, Trerf1, Arhgap24, Mtss1, Il10, Zbtb18, Cyb5d1, Slc16a3, Vax2, Il9, Cfap45, Cysrt1, Sox21, Ptgir, Ak4, Slc4a8, Wdfy2, Rad54b, Procr, Erg, Amhr2,
Plcxd1, Map3k8, Klrc1, Tnfsf9, Obsl1, Gpr55, Olfm2, Ccr6, Kcnab3, Nlgn2, Gcnt1, Arpp19, Castor1, Irf4, Itga7, Fam131b, Tmcc3, Eaf2, Otud7a, Mustn1, Gpr15, Chst7, Tal2, Ncf1, Adh4,
Hemgn, Crmp1, Slamf7, Rasl11b, Sema6d, Tent5c, Paqr9, Cxcl10, Ccdc63, H1f6, Ankrd13d, Snrpd1, Stx2, Allc, Kcnmb1, Epn2, Sdcbp2, Tspan6, Mark1, Wee2, Hecw2, Cyp2s1, Tcf7l1, Sftpc, Snx30,
Hemk1, Dnajc6, Lbp, Tmem176b, Ankrd34b, Dleu7, Sipa1l2, Calhm2, Espn, Gad2, Kcnj3, Rnf19b, Ahrr, Rragd, Itgb1bp1, Tcta, Cd5l, Ubd, Ina, Gpr132, Loxl2, Trim36, Tgm2

Study: GSE40726
